CPC006 SKLU1 6H-BRD-A36630025-0.35
Homo sapiens, Enrichr library LINCS L1000 Chem Pert

Set type: genes differentially expressed after treatment with a drug or compound
Resource: https://clue.io/

Up-regulated or higher (141):
ABCE1 ABLIM1 ACO2 ADA ADCY2 AICDA AK2 ALOX5AP AMN ANKRA2 ANXA11 AP2S1 APOE ARHGAP12 ARHGAP33 ARHGAP35 ARID5B ARL6IP1 ARSD ART1 ATG9A ATP2B3 ATXN2L AURKA BCKDK
BGN BNIP3L C11orf71 CALU CARMIL1 CCDC59 CCHCR1 CCR9 CD40 CD80 CDC14A CDC14B CDC40 CHMP1B CLDN7 CLEC16A CLEC7A CLN5 CLN8 COLGALT2 COPZ2 CREB3L1 CRTAP CXCL2 CYP27B1
CYTH1 DDRGK1 DDX28 DDX60 DNAI2 DNAJC6 EDEM3 EIF5A EN1 ENPP1 EPS8 ESR1 FAIM FAM234B FBXL12 FKBP4 FN1 GSTM4 GULP1 HEMK1 HNRNPA3 HNRNPH2 HSPA13 ICAM3 IDUA
IFNA2 IFT122 IL16 INVS ITCH ITGAE ITGB3 ITM2B KAZALD1 KAZN KCNK5 KIF18B KIRREL1 KLF3-AS1 KRT5 LST1 LTA MYOZ2 NABP1 NOS3 NOX1 NPBWR2 NR0B1 NR0B2 NR2E3
NRP1 NRP2 NUPR1 NXT1 PCM1 PDE4DIP PDK3 PHKB PKP3 PLXNA1 PMP22 PODNL1 POLR1C PRCP PREPL PTGDR PVR RASGRF1 RHOV RMC1 RNF34 RNF39 SMYD3 SOX11 SPIDR
TACC2 TAF1A TBC1D1 TCF12 TCP10L3 TGM2 TMEM70 TMEM97 TNK2 TP53BP1 TRIM13 TWF2 UBE2C UBQLN2 WWOX ZNF287

Down-regulated or lower (83):
ABCC6, ABCC8, ADAM17, ADM, AGPAT1, AKIRIN2-AS1, AKR1A1, AKT2, ANK2, ANKRD12, AOAH, API5, ARFIP2, ASAH1, BEX4, BTN3A3, CACNB1, CACNB3, CALM1, CAMK2B, CAPNS1, CCNC, CD36, CDC16, CEP85,
CFLAR, CIZ1, CNOT7, COL1A1, COMT, COX5B, CTBP1, CXCR5, CYB5B, DAXX, DCAF8, DENR, DOCK6, DUSP1, ERC2-IT1, ETFB, FAM107A, FDFT1, FSD1, GET1, GJA5, GJD2, GRK4, IFRD1, KAT7,
KHDRBS3, KRT8P12, LAGE3, MTCL1, MUC1, MYDGF, MYO10, NPHS1, NPHS2, NUP62, PCNX1, PHKG2, PPARG, PRB1, PRG4, PRR5, PRY, PTPN13, PXN, QTMAN, R3HDM4, RAI14, RITA1, RPAIN, RUVBL1,
SKIC2, SNHG20, SPR, STMN1, TFDP1, UBE2J1, UBR5, ZNF10
